DCAF12
Homo sapiens, CM4AI KOLF21J CRISPRi Gene Perturbation Atlas, Harmonizome

Up-regulated genes (257):
AANAT, ABCB1, ABHD18, ACTA1, ACTN2, ADAMTSL2, ADGRE3, ADGRG3, AHNAK2, ALDH3B1, ANKRD65, APOBEC3B, ARFGEF3, ASPA, ATF7, BATF2, BDKRB1, BMX, BRDT, BTN1A1, C10orf88, C1orf56, C1QTNF9B, C2CD4A, C2CD4B,
C2orf66, C8G, CACNG3, CANT1, CARNS1, CATIP, CBFA2T3, CCDC17, CCDC188, CCDC78, CCNL2, CD200R1, CD274, CDCP2, CELA3A, CELF3, CFAP45, CFAP52, CFAP74, CFAP92, CFHR4, CHIT1, CLCA4, CLDN12, CLEC17A,
CMTM5, COL15A1, COL17A1, COLEC10, COXFA4L2, CRB1, CRTC2, CRYBB3, CSF2RB, CSNK2A3, CYP27B1, CYP2W1, CYP51A1, DCDC2, DCDC2C, DDI1, DDX43, DLK2, DNAH2, DNAJA4, DNAJB11, DNASE1L2, DYNAP, EBF3, EBI3,
ECM1, EEF1A2, EIF2D, ELOVL5, EMP1, ENTPD1, ERFL, FAIM2, FAM178B, FAM240A, FBXO7, FGF16, FGF18, FKBP1C, FLRT3, GALNT15, GATA6, GDF10, GJB1, GLRA1, GMNC, GPR12, GPR22, GPRASP1, H2BC13,
H2BC3, HDAC1, HMGA2, HSD3B7, IDUA, IGFBP1, IGFL3, IL17REL, IL36G, IRF9, ISLR2, KASH5, KCNE4, KCNH3, KLHL33, KLHL4, KLK15, LEF1, LGR5, LOC124905976, LRRC14, LRRC63, LRRC8E, LUC7L3, LYZL6,
MAG, MAP1A, MAPK8IP2, MATR3, MCEMP1, MLC1, MNMIP1, MNX1, MPL, MR1, MRS2, MSC, MTFR2, MUC5B, MYOZ2, NDRG1, NHLH1, NKTR, NKX6-2, NLRP3, NOX1, NPAS4, NPSR1, NUDT14, NUP205,
NUTM2E, OLIG2, OPN1SW, OPRK1, OPRM1, OR2A14, OR2V2, OVOL1, OVOL2, OXA1L, OXER1, PAGE4, PCDHB9, PCDHGC3, PCDHGC5, PCNT, PDYN, PEA15, PHF24, PIK3C2G, PNRC2, PPP4R3A, PROB1, PRPSAP2, PTCRA,
PTGDR, PTGER1, RACGAP1, RAD23B, RBM20, RDH16, RGS8, RHBG, RNF152, RNF222, ROBO4, ROCK1, ROPN1, S100G, SCAF4, SCG2, SCN4B, SDE2, SEC63, SERF1B, SERPINB8, SERPINE1, SERPINE3, SGMS2, SHISA3,
SHKBP1, SKAP1, SKOR2, SLC22A14, SLC23A3, SLC26A9, SLC34A2, SLC36A2, SLC38A3, SLC6A20, SLITRK1, SMPD1, SNTN, SNX29, SOX13, SP100, ST6GALNAC2, STAB1, SYCE3, SYT14, TBX20, TCERG1, TCL1B, TENT5D, TEX19,
THEM5, THTPA, TLCD1, TLR1, TLR6, TMEM125, TMEM132E, TMEM191B, TNFSF10, TOMM22, TREH, TRIB1, TRIM31, TSACC, TSNAXIP1, TTLL2, UCP3, UFSP1, UPK3A, VCX, VCX3B, VIT, ZBTB16, ZFP3, ZMYND10,
ZNF251, ZNF346, ZNF518A, ZNF534, ZNF665, ZNF70, ZNF804A
